Organism: Homo sapiens
Source: Harmonizome dataset CM4AI KOLF21J CRISPRi Gene Perturbation Atlas
Set type: gene perturbation
Association: gene-gene perturbation associations by differential expression of gene A following perturbation of gene B
Measurement: gene expression by RNA-seq

Increased expression (223):
MAGEB3, KLRK1, BSND, SPAM1, ANKRD22, CYP2E1, TMEM176A, NXPH3, TSGA13, PDIA2, UGT1A8, ALOX15, CHRND, CFAP99, PCDHB10, PCDHA8, HDC, DNAI2, TMPRSS11F, FOLR1, ALB, NKAPL, CARD18, SLC35G5, SERPINE1,
HAS1, ABCG4, KHDC3L, CRH, FABP12, NPIPA8, C1GALT1C1L, MPL, ZFAND1, TMC2, BIRC3, HCRTR2, RIMBP2, APLN, GJB1, SHC2, OR2J2, KCNJ4, ARHGAP36, FOLR3, SIGLEC1, XCL1, OVCH1, EDAR, SSU72L3,
ANGPTL8, GOLGA6L7, GBP6, ZNF726, ROPN1B, ST6GALNAC2, SCPPPQ1, ELOVL3, KRT86, SRGN, LORICRIN, RTL9, REELD1, RHEX, LHFPL7, DNAAF6, H1-8, CATSPERZ, SPATA46, CCDC187, BNIP5, PLPP4, TMPRSS4, MYEOV, TLR8,
NHLRC1, FAM162A, OR11A1, NPIPB9, CXCL14, CD79A, GOLGA6L4, SCN10A, DAO, MIP, UBL4B, MYPN, HSPA8, TSPAN1, CFC1, KHDC1L, GATA3, FAM131C, CCR8, SLC12A3, UIMC1, VSX2, ETV2, ECM1, CXCR6,
CDHR5, BPIFB1, GOLGA6A, SULT2A1, APBB1IP, LMOD2, RASGRP3, MUC17, BTNL2, S100A10, GSTT2B, CALML6, SCGB1A1, RORC, PLA2G4D, APOD, ENDOU, ITGBL1, BTN2A2, GP2, CCL15, COL6A5, CAPSL, GDI2, SERPINB2,
CLEC18A, C22orf31, DRC1, SRD5A2, GOLGA8Q, GCNT3, OR13G1, RBBP8NL, GSC2, PRR35, KCNV1, IGIP, ZC3H12D, SCNN1D, GFRAL, DMRT1, LY9, HSD11B1, GSDMA, TAS2R43, GRAPL, IFNE, ALLC, GAD1, AMPD1,
AMDHD1, XCR1, ARSH, FGF3, NR2F1, PPBP, CHIA, GALNT5, GPAT2, TBC1D26, CHRM4, ACTR3C, ABCA13, CHRNB3, TMPRSS15, SLC24A3, FGF10, MAS1, DCLRE1C, ABI3BP, CARHSP1, RNF32, ANTKMT, UPP1, CLIC2,
SNRNP48, LINC02610, MID2, NPIPA7, CXorf58, PDLIM1, PLAAT5, SPDEF, SLC25A46, SULT1A2, NAT2, KDM5B, MEAK7, ERC1, ZNF248, TRMT11, CHFR, TERB1, TOR1AIP2, CPSF4, ACOT9, PPP1R35, MTF1, SLC29A1, HEXD,
EPS15L1, PRSS23, IDNK, SOBP, APOLD1, CRYBG3, DCDC2C, INHBA, SYTL5, POLR2B, C9orf78, MKRN2, CACNA1B, ADGRA2, EPB41L4B, TLCD2, COL23A1, PIWIL4, SLC35A4, CDHR3, RPL7L1, BUB1, PIDD1

Decreased expression (114):
CCDC178, SEPTIN1, TK1, NUP88, MAP6, DDX39A, HK1, C5AR1, CYP2B6, ZNF829, DCAF15, IDH3A, PLCZ1, ARSD, CA10, DRG1, COQ9, PSTPIP1, INKA1, RAB40A, ISL1, ASCL5, ASIC3, VPREB3, FAM81B,
SLC26A9, CTSO, SHISA7, ZBTB42, PRDM1, EPOP, MSMP, CD300A, C8orf74, KCNIP3, HLA-G, CFAP65, SPATA31G1, ACP7, NOTO, ADAM12, PCDHGA2, GTSF1, TMED6, NRF1, TUBA3D, TBX22, CYP4F12, LOX, IFI16,
XIRP2, OR14A16, TAPBPL, UTS2B, PLN, ATP5MGL, DCAF8, CNOT6, TMEM169, SENP7, MPND, ZNF514, MYH3, CFAP53, KMT2D, ANKRD39, PLA2G15, NAPEPLD, GARRE1, PTMA, NOXA1, CATSPER4, PTDSS1, MSANTD3, TAF15,
ANK1, IFT25, USE1, PCMTD1, PUDP, PANK3, PALD1, HECTD4, EMD, KLHL32, GPAT3, TM6SF1, SCARF2, RAP1B, C19orf47, WDR88, UCKL1, ZNF211, SLC60A1, SLBP, CDK15, RPAIN, PERP, ABL1, KCNMB1,
C1QTNF3, PLEKHA8, MUC3A, GLT8D1, ZNF71, NADSYN1, PRIMPOL, ATP13A3, GLI3, ATP6V1A, STX17, RUBCNL, SRC, RENBP

Gene set: MAGEL2
melanoma antigen family L2. Prader-Willi syndrome (PWS) is caused by the loss of expression of imprinted genes in chromosome 15q11-q13 region. Affected individuals exhibit neonatal hypotonia, developmental delay, and childhood-onset obesity. Necdin (NDN), a gene involved in the terminal differentiation of neurons, localizes to this region of the genome and has been implicated as one of the genes responsible for the etiology of PWS. This gene is structurally similar to NDN, is also localized to the PWS chromosomal region, and is paternally imprinted, suggesting a possible role for it in PWS. [provided by RefSeq, Oct 2010] (NCBI Entrez Gene Database, 54551)
